Gene set: CPC013 ASC 24H-st023431-10.0
Species: Homo sapiens
Database: Enrichr library LINCS L1000 Chem Pert
Set type: genes differentially expressed after treatment with a drug or compound
Resource: https://clue.io/

Up-regulated or higher (37):
LHX1, DLG3, KNG1, KLK13, NTRK2, DTNB, HAX1, ADH6, AKR1C3, ARMC9, DNAH9, DUSP7, CDC42EP1, BMP7, ARHGAP28, DNAJA2, HGSNAT, NRP1, NCKAP1, AKTIP, HRH3, DKC1, IFNA14, GNL3L, DLG5,
FERMT2, COPS7B, PIK3R4, COPS8, NPY, FRMPD4, ABCC3, ADCK2, LSM14A, NRG1, ATP6V0E1, NR1I2

Down-regulated or lower (45):
- APOA1 (apolipoprotein A1)
- APOE (apolipoprotein E)
- ATP2B1 (ATPase plasma membrane Ca2+ transporting 1)
- ATXN2L (ataxin 2 like)
- CCDC40 (coiled-coil domain 40 molecular ruler complex subunit)
- CLU (clusterin)
- DCPS (decapping enzyme, scavenger)
- DDX19A (DEAD-box helicase 19A)
- GMNN (geminin DNA replication inhibitor)
- GRB10 (growth factor receptor bound protein 10)
- GRK6 (G protein-coupled receptor kinase 6)
- HLF (HLF transcription factor, PAR bZIP family member)
- HUNK (hormonally up-regulated Neu-associated kinase)
- IDH1 (isocitrate dehydrogenase (NADP(+)) 1)
- ITGA5 (integrin subunit alpha 5)
- ITGA6 (integrin subunit alpha 6)
- KIAA0509
- KRT31 (keratin 31)
- L1CAM (L1 cell adhesion molecule)
- LAMB4 (laminin subunit beta 4)
- LILRB3 (leukocyte immunoglobulin like receptor B3)
- LYRM1 (LYR motif containing 1)
- MELK (maternal embryonic leucine zipper kinase)
- OPRM1 (opioid receptor mu 1)
- POLR1HASP (POLR1H antisense, pseudogene)
- SLC25A13 (solute carrier family 25 member 13)
- SLC26A1 (solute carrier family 26 member 1)
- TALDO1 (transaldolase 1)
- TMEM50A (transmembrane protein 50A)
- WASHC3 (WASH complex subunit 3)
- ZNF783 (zinc finger protein 783)
- ZNF839 (zinc finger protein 839)
- ZNF84 (zinc finger protein 84)
- ZNF93 (zinc finger protein 93)
- ZNHIT1 (zinc finger HIT-type containing 1)
- ZNHIT2 (zinc finger HIT-type containing 2)
- ZNRF4 (zinc and ring finger 4)
- ZP2 (zona pellucida glycoprotein 2)
- ZPBP (zona pellucida binding protein)
- ZRSR2 (zinc finger CCCH-type, RNA binding motif and serine/arginine rich 2)
- ZSCAN12 (zinc finger and SCAN domain containing 12)
- ZSCAN16 (zinc finger and SCAN domain containing 16)
- ZYX (zyxin)
- ZZEF1 (zinc finger ZZ-type and EF-hand domain containing 1)
- ZZZ3 (zinc finger ZZ-type containing 3)
